# LJP007 HEPG2 24H-INK-128-1.11

Organism: Homo sapiens
Source: Enrichr library LINCS L1000 Chem Pert
Set type: genes differentially expressed after treatment with a drug or compound
Resource: https://clue.io/

Up-regulated or higher (55):
- SULT1C2 (sulfotransferase family 1C member 2)
- ITGB5 (integrin subunit beta 5)
- IGF2BP3 (insulin like growth factor 2 mRNA binding protein 3)
- TFPI2 (tissue factor pathway inhibitor 2)
- LAPTM5 (lysosomal protein transmembrane 5)
- CCL2 (C-C motif chemokine ligand 2)
- ABCC4 (ATP binding cassette subfamily C member 4 (PEL blood group))
- TFPI (tissue factor pathway inhibitor)
- COL6A1 (collagen type VI alpha 1 chain)
- TM4SF4 (transmembrane 4 L six family member 4)
- SAMHD1 (SAM and HD domain containing deoxynucleoside triphosphate triphosphohydrolase 1)
- SQSTM1 (sequestosome 1)
- GREM1 (gremlin 1, DAN family BMP antagonist)
- STC1 (stanniocalcin 1)
- MAFF (MAF bZIP transcription factor F)
- PTX3 (pentraxin 3)
- ICAM1 (intercellular adhesion molecule 1)
- CD55 (CD55 molecule (Cromer blood group))
- PPL (periplakin)
- SLC16A3 (solute carrier family 16 member 3)
- SVEP1 (sushi, von Willebrand factor type A, EGF and pentraxin domain containing 1)
- F5 (coagulation factor V)
- SMARCA2 (SWI/SNF related BAF chromatin remodeling complex subunit ATPase 2)
- NNMT (nicotinamide N-methyltransferase)
- IFI16 (interferon gamma inducible protein 16)
- MMRN1 (multimerin 1)
- RAB29 (RAB29, member RAS oncogene family)
- MVP (major vault protein)
- EGR1 (early growth response 1)
- MAPKAPK2 (MAPK activated protein kinase 2)
- BHLHE41 (basic helix-loop-helix family member e41)
- HSD17B11 (hydroxysteroid 17-beta dehydrogenase 11)
- RPL37A (ribosomal protein L37a)
- KLF9 (KLF transcription factor 9)
- SRPX (sushi repeat containing protein X-linked)
- SOX9 (SRY-box transcription factor 9)
- CLEC2B (C-type lectin domain family 2 member B)
- LRP10 (LDL receptor related protein 10)
- VCL (vinculin)
- ERBB3 (erb-b2 receptor tyrosine kinase 3)
- DUSP6 (dual specificity phosphatase 6)
- SRGN (serglycin)
- ITGB3 (integrin subunit beta 3)
- NIBAN1 (niban apoptosis regulator 1)
- CLDN10 (claudin 10)
- COL9A3 (collagen type IX alpha 3 chain)
- THBS2 (thrombospondin 2)
- JUNB (JunB proto-oncogene, AP-1 transcription factor subunit)
- ARL6IP5 (ARF like GTPase 6 interacting protein 5)
- FHL2 (four and a half LIM domains 2)
- GLRX (glutaredoxin)
- IGFBP1 (insulin like growth factor binding protein 1)
- MEIS3P1 (Meis homeobox 3 pseudogene 1)
- NR4A2 (nuclear receptor subfamily 4 group A member 2)
- CAMK2N1 (calcium/calmodulin dependent protein kinase II inhibitor 1)

Down-regulated or lower (70):
FRZB, SCD, DHCR24, PENK, KRT6B, P3H2, SKP2, FGFBP1, SLC1A4, S100A8, LPCAT1, HMGCS1, DHCR7, TSPAN13, UBE2S, EBP, COL4A3, MSMO1, MCAM, SQLE, ID4, S100P, PBK, CPA3, CDK1,
CKS2, MB, CCNA1, ALOX15B, UBE2C, BIRC5, SPINT2, HMOX1, CLU, GGH, FABP5, MSMB, ID1, AKR1C2, SC5D, ADI1, NAT1, ALOX5, ADIRF, IDI1, CRKL, CYP51A1, LGALS3BP, CXCL12, TNNC1,
DLK1, CDC20, CENPU, TTN, EZH2, SCG5, KRT6A, GALNT3, IGHM, CXCL13, CDKN3, CCNA2, ID3, S100A14, TYMS, PKP1, PHGDH, CSTA, SELENOP, H2AX
